Organism: Rattus norvegicus
Source: Enrichr library DrugMatrix
Set type: genes differentially expressed in rat or human cells and tissues after a compound
Resource: https://ntp.niehs.nih.gov/drugmatrix/

Up-regulated or higher (291):
Abcb11 Abhd14b Acaa2 Acadm Acly Acsm2 Acy1 Acyp1 Adh1c Adh4 Adora3 Auh Ahcy Ak3 Akr1a1 Akr7a3 Alb Aldh3a2 Ankrd46 Aox1 Apoa1 Apoc1 Apoe Asgr2 Atp5f1a
Atp5f1c Atp5f1d Atp5mc1 Atp5mc2 Azgp1 Baz1b Bkgd Bri3 Bsg Btf3 C13h1orf115 C1qbp C5l1 Capn15 Ccs Cd63 Cdk9 Cdv3l1 Cela1 Cfi Chdh Churc1 Cib1 Cisd3 Cldn3
Cnot8 Col18a1 Copb2 Cope Cops9 Cpb2 Cpt1a Creg1 Csad Cstb Cyb5a Cyp2c11 Cyp2e1 Cyp3a18 Cyp3a23-3a1 Dapk1 Dazap1 Dctpp1 Ddc Ddx1 Decr1 Degs1 Dsp Ece1 Eif2s1
Eif4a1 Eif4e2 Emc3 Enpp2 Ephx1 Erlin1 Esd F5 Fabp1 Fads2 Farsb Fasn Fh Fkbp11 Fmo1 Fmo3 Fmo5 Fth1 Fuca1 Gamt Gbe1 Gcgr Gchfr Gclm Gdf15
Gfm1 Glod5 Glyatl2 Gnmt Grpel1 Gsr Gsta2 Gstm1 Gsta3 Gstt3 Gys2 Haao Hacl1 Hadh Hcfc1r1 Herpud1 Higd2a Hmga2 Hmgn1 Hoga1 Hp Hpn Hprt1 Hsd17b2 Hspa5 Hspa8
Ibsp Ifrd2 Igfbp2 Immt Inmt Itih4 Jade1 Katnbl1 Khk Klc4 Klhl24 Klkb1 Lamp1 Lamtor2 Larp4b LOC679725 Lrba Lrp11 Lrpprc Lyplal1 Mag Mat1a Mat2b Mbl1 Mcee
Mcrip2 Mdh2 Me1 Med1 Mgmt Mgst1 Mif Mpc1 Mpnd Mrpl16 Mrpl32 Mrps11 Mrps25 Mrps35 Mrps9 Msrb1 Mtarc1 Mtss1 Myadm Ncln Ndufs7 Nedd4 Ninj1 Nipsnap1 Nit2
Nlgn2 Nme2 Nr1i2 Nsun2 Nupr1 Pabir1 Pah Pbld1 Pcmtd2 Pdk1 Pebp1 Pemt Perp Pfdn1 Pgam1 Pigr Pklr Plbd2 Pld2 Plg Plin3 Plpp2 Pnpla2 Pc Pold4
Pon1 Popdc2 Ppif Prdx1 Prkd3 Proc Prph Prpsap2 Psmb7 Psmd13 Psme4 Ptgr1 Pts Pxmp4 Pyroxd2 Rarres2 Rbbp7 Reep6 Retreg1 RGD1561181 Rmnd5a Rnase4 Rnd2 Rpl10 Rpl12
Rpl23 Rpl39 Rpl6 Rps10 Rps11 Rps15 Rps17 Rps20 Rps3a Rps8 Rpsa Rrbp1 Samm50 Sdhb Sds Sec23b Selenbp1 Serf2 Serp1 Serpina10 Serpina3c Slc22a1 Slc22a18 Slc25a10 Slc25a33
Slc2a2 Slc2a5 Slc2a9 Slc37a4 Slc38a3 Slc39a4 Slco2b1 Smad5 Sorbs1 Spcs3 Ssr2 Stap2 Stard10 Stard7 Stat2 Stat3 Sult1e1 Taldo1 Tarbp2 Tars1 Tbca Tmem14c Tmem205 Tmem218 Tmem248
Tmt1a Tp53i13 Trap1 Trappc1 Tst Ubl3 Ugdh Ugp2 UGT1A6 Ung Uqcrc2 Usp5 Vps29 Wbp2 Wfdc2

Down-regulated or lower (309):
Abcc6, Abtb2, Acaa1b, Acads, Acsl1, Acsl3, Acta2, Adi1, Adipor2, Adtrp, Agpat2, Aif1, Aifm1, Akr1c14, Akr1d1, Alcam, Amfr, Ang, Ankrd13c, Apcs, Apoa5, Arap1, Arhgef19, As3mt, Asgr1,
Asic3, Tat, Atp1b1, Atp5mc3, Atp5pb, Atp6ap2, Avpr1a, Baat, Babam2, Bckdhb, Bmal1, Btg2, Bzw1, C18h18orf32, C1qa, C1qb, C4bpa, C4bpb, C9, Calm2, Canx, Carhsp1, Cbs, Ccdc47, Ccl6,
Cd14, Cd1d1, Cd302, Cd74, Cdc42, Cdc50a, Cdo1, Cept1, Ces1c, CES5, Chka, Chkb, Clec4f, Clk4, Clp1, Clpx, Clu, Cmpk1, Comt, Cp, Crem, Crot, Ctdsp1, Cth, Ctla2a,
Ctsc, Ctsl, Ctss, Cyp2c22, Cyp2c6, Cyp51, Dab2ip, Depp1, Dgat2, Dnajc12, Dnajc3, Dnase1l3, Echs1, Eef1b2, Ehhadh, Ei24, Eif5, Enpp1, Ephx2, F10, Fabp7, Fads1, Fahd2a, Fam98a, Fbxw5,
Fcgrt, Fcna, Fetub, Fgb, G0s2, G6pc1, Gabarap, Gc, Gck, Gckr, Gjb1, Gk, Gle1, Gmfg, Gpm6a, Grhpr, H1f0, Hal, Hao2, Hibadh, Hmgcs1, Hnrnpk, Hsbp1, Hsd17b6, HSD3B,
Hspe1, Idi1, Igfbp3, Inpp5b, Insig2, Isca2, Itih3, Kank1, Kcna2, Kctd6, Kdelr1, Pnp, Kynu, Lcat, Lcn2, Ldha, Ldhal1, Litaf, Lman1, Lmbrd1, LOC100910973, LOC120101643, LOC302085, LOC498277, LOC685548,
Ltap1, Lypla2, Lyve1, Maob, Map2k5, Mgat3, Mien1, Mogs, Mrpl28, Mrps16, Msmo1, Mst1, Mvd, Myd88, Napa, Nedd8, Nfe2l2, Nop9, Nos2, Notch2, Npc2, Nr1h4, Nsdhl, Nt5e, Nudt4,
Oaf, Optn, Orm1, Osbpl9, Osgin1, Otc, P4hb, Pacc1, Papss2, Pck1, Pdia3, Pdia4, Pecr, Pex13, Pgap6, Pgk1, Pgrmc1, Pgrmc2, Phlda3, Pitpnb, Pkdcc, Pkig, Plaat3, Plac8, Plau,
Plcg1, Plekhb1, Plk2, Plpp3, Pmpca, Pmvk, Pnrc1, Pnrc2, Polg2, Ppa1, Ppp1r3c, Prdx4, Prlr, Prmt2ip, Prodh2, Psma5, Psma6, Psmb3, Psmc1, Psme1, Psmg1, Pttg1ip, Rab17, Rab29, Rab38,
Rab5if, Rai14, Rbm8a, Rbp1, Rcbtb2, Rcl1, Retsat, RGD1564906, RGD1565157, RGD1565889, Rmp24, Rnaset2, Rnf130, Rnf26, Rnf8, Rnls, Rpl18, Rpl32, Rps19, Rrp7a, RT1-Da, S100a16, Sar1b, Scp2, Sec22b,
Selenof, Selenop, Selenow, Septin9, Serpina3m, Serpind1, Sert1, Shmt2, Sigmar1, Slc16a1, Slc19a2, Slc25a25, Slc27a2, Slc34a2, Slc39a8, Slc6a13, Smpd1, Snrpel1, Snw1, Sparc, Srd5a1, Srsf5, St3gal6, Stac3, Stmp1,
Sub1, SULT1C1, Sult2a1, Sumo3, Swi5, Sypl1, Tacr1, Tcp1, Tent2, Tln2, Tmed9, Tmem176a, Tmem50a, Tmem97, Tmpo, Tollip, Tpst2, Tram1, Tsc22d1, Tsku, Ttn, Txnip, Tyrobp, Ubqln1, Ugt2b15,
Upb1, Uqcrh, Usp3, Vps51, Wbp1l, Xpo7, Zfp277, Zfp36l1, Znrf1

Gene list: Sildenafil-14.6 mg/kg in Saline-Rat-Liver-3d
